# Srf homozygous Srf mutant (non-binding Srf treatment) mouse GSE1948 sample 1395

Organism: Mus musculus
Source: Enrichr library Gene Perturbations from GEO
Set type: genes differentially expressed after knockdown, knockout, mutation or overexpression of the named gene
Resource: http://www.ncbi.nlm.nih.gov/geo/

Up-regulated or higher (296):
Rps3a1 Slc7a3 Apoc1 Yipf4 Smc4 Iars1 Hells Hnrnph1 H2ax Pdhb Fbxo15 Nipsnap2 Efna3 Vps35 Rpl27a Ahcy Pgrmc1 Eif3a Ndufb11 Cnbp Mcm4 Slc22a12 Cct3 Kif22 Abcc5
Mpp7 Nckap1 Gps1 LOC100503116 Hif1a Gnai3 Dhx36 Anln Gm7426 Psmb5 Mrpl13 Ogt Krtap3-1 Rps4l Rab9 Rpl3 Clns1a Ndufa2 Mt1 Nr0b1 Zfp960 Fn1 Mt2 Atp5if1 Impdh2
Pcbp2 Cox6c Cops3 Marchf5 Hmbs Nasp ADSS Hypk Eif3c Ndufc1 Ect2 Ly75 Nap1l1 Svil Psmc2 Rps7 Thumpd3 Ran Ubc Prdx1 Rrs1 Usp48 Rps27a Utp4 Rab5a
Nid2 Rps12 Rpl14 Snrpd2 GM19286 Nsa2 Rpl8 Sem1 H2az1 Morf4l1 Dap3 Eif2s3x Dhx40 Ddx5 Gpx4 Ptma Gars1 Spp1 Gm10709 Rpl12-ps1 Ccnb2 Eif2s1 Hnrnpd Asns Pnrc2
Cdk1 Arf5 Psmb6 Sec16a LOC67527 Eed Wdr82 Chuk Rps11 Sdhb Psmd4 Timeless Sin3a Nono Tdp2 Cdc5l Srsf2 Tpt1 Nomo1 Tcl1 Skp1 Tomm5 Zfp42 Prc1 1110004F10Rik
Mrps10 Baz2a Rtraf Rps15a Lars1 Clk1 Vbp1 Azin1 Tcea1 Rbbp4 Mt3 Hibadh Lsm3 Atp5po Ptp4a1 Nucleolin Atf1 Zfp207 Sms Cst3 Trim13 Tgif1 Igf2bp2 Atp5f1c Htt
Mrpl2 Hnrnpk Csnk1a1 Rpl21 Gnl3 Cd9 Actl6a Polr2k 5730408K05Rik Pdha1 Gjb3 Smc2 H3f3b Timm23 Anp32b Zfp97 Psmb1 Hspa9 Samd10 Mars1 Trh Hsd17b10 Rpl7 Ndufv2 Cks2
Ppdpf Klf4 Phlda2 Naca Eif4a2 Qars1 Trim59 Gdf3 Uqcrh Uba3 Rps6 Spag7 Pspc1 Sgk1 Ldhb Tipin Eif2a Rps4x Fgd1 Eif1ax Brca2 Dtl Chchd10 Rnf26 Btf3
Parp1 Ddit4 2810025M15Rik Snrpc Gh Epb41l4aos Kpna2 Gsta4 Tars1 Srsf5 Ap3b1 Psma2 Ogfr Kdm3b Kat2b 1810009A15Rik Lsm4 Stmn1 Slc25a5 Dhrsx G3bp2 Timm13 Smad7 Tm7sf3 Rpl23a
Ddx3x Polr2e Ndufa5 Psph Psat1 Cdk4 Napsa Hint1 Bcat1 Rpl37 Rpl7a Uba2 Cisd1 Ndufb8 Xpo1 Tuba1b Pdcd5 Atg5lrt Tfcp2l1 Slc29a1 Utp3 Hmgb1 Cd164 Rack1 Zfp982
Gm9706 Pabpc1 Crlf3 Rpl10 Gtpbp4 LOC100048884 U2af1 Sinhcaf Nop10 Rbbp7 Uhrf1 Psmc6 Atp5mj Dnph1 Gm20362 Stoml2 Epn1 Hax1 Pcna Sox2 Uck2 Klf2 Pttg1 Scd2 Mpp1
Fabp3 Dppa2 Prps1 GM20253 Calm2 Rpl10a Ncoa4-ps Gm5643 Mrps14 Ndufb9 Glo1 Eif3l Morf4l2 Snrpe Msh2 Yes1 Trim28 Rdx Cox5b Hspa8 Etfa

Down-regulated or lower (304):
Aamp, Aco2, Acot7, Acta2, Actb, Actg1, Actg2, Actn1, Actn4, Akr1a1, Anapc11, Anxa1, Anxa2, Anxa3, Anxa6, Ap2m1, Apoe, Arf1, Arfgap2, Arhgdia, Arpc2, Ass1, Atox1, Atp5c1-ps, Atp5f1e,
Atp5mk, Atp6v0c, Atp6v1d, Basp1, Bcl3, Bdkrb1, Bex1, Bmp4, Brk1, Bsg, Capn2, Capns1, Capzb, Ccn2, Cd81, Cdc20, Cdc37, Cdc42se2, Cdkn1c, Cfl1, Chd4, Chrac1, Ckap4, Clic1, Clmb,
Cog6, Col4a1, Copb2, Cops6, Coro1c, Cox6a1, Cox7c, Crtap, Csnk1g2, Csrp2, Cstb, Ctsd, Ctsl, Cuedc2, Cyb5r3, Cyba, Ddb1, Dmtn, Dscaml1, Dstn, Dynll1, Eef1a1, Ehmt2, Eif2s3y, Eif3b,
Eif3d, Eif3k, Eif3m, Emc8, Emp1, Epha2, Erdr1x, Erp29, Esd, Etv4, F2rl1, Fkbp4, Fkbp8, Fscn1, Gbx2, Git1, Glmp, Glrx3, Glul, Gm10845, GM19983, Gnai2, Gnas, Gnb2, Gng5,
Gpn1, Grk6, Gsk3a, Gtf2f2, H2ac6, Hbegf, Hcfc1r1, Hdgf, Hmgn1, Hsd17b11, Hsp90ab1, Hspbp1, Id1, Id2, Ier2, Igf2, Igf2bp1, Ipo5, Itgb1, Jarid2, Jpt1, Jund, Klf1, Klf5, Kmt5a,
Krt18, Krt19, Krt8, Lalba, Laptm4a, Laptm5, Lasp1, Ldha, Lefty1, Lgals1, Llgl2, Lmo4, LOC674800, Ltbp4, Ly6e, Mafk, Marcksl1, Mbd3, Mcl1, Mcm5, Mcm7, Mcrip1, Mcrs1, Mdh2, Mdm2,
Mest, Mfge8, Midn, Mgat1, Mras, Mrpl35, Mtch1, Myadm, Mybl2, Myl12a, Myl12b, Ndufa7, Ndufa8, Ndufb7, Ndufs2, Ndufs6, Nfyb, Nhp2, Nisch, Noct, Nt5dc2, Nup54, Nutf2, Pa2g4, Pabpn1,
Park7, Pcolce, Pdap1, Perp, Pfkl, Pfn1, Pgls, Phb2, Phgdh, Phlda3, Pim3, Pkm, Plin2, Plk2, Plp2, Pmm1, Pnp, Polr1a, Ppp2r1a, Ppp2r5c, Ppp4c, Pptc7, Prkcsh, Prmt1, Prnp,
Psma3, Psmd1, Psmd11, Psmd14, Psmd7, Psme3, Ptges3, Ptms, Ptov1, Puf60, Pura, Pus1, Pmp22, Rab8a, Rac1, Rad21, Rarg, Rbm17, Rbm38, Rbpms, Renbp, Rhob, Rhoc, Rnf10, Rnf181,
Romo1, Rpl19, Rpl22l1, Rpl34, Rpl37a, Rps10, Rps23, Rps26, Rps27l, Rps27rt, Rps3, Rps5, Rpsa-ps10, Rrp1b, S100a10, S100a11, S100a6, Sat1, Sbds, Sec61g, Selenoh, Senp3, Serpinh1, Sf3a2, Sf3b2,
Sf3b5, Sgip1, Slc20a1, Slc2a1, Slc3a2, Slc61a1, Slc7a5, Slc7a7, Smarcc1, Snrp1c-ps2, Sox11, Sparc, Sprr2j-ps, Srrt, Ssrp1, Sstr3, Stk40, Suclg1, Sugt1, Sumo3, Taf10, Tagln, Tcf15, Tk1, Tmem160,
Tmod3, Tmsb10, Tmsb4x, Tnpo2, Top1, Tpi1, Tpm4, Trp53, Tsc22d1, Tsen34, Tspan4, Tuba1a, Txn2, U2af2, Ube2l3, Ube2r2, Ube2s, Uqcrq, Utf1, Vamp8, Vars1, Vcp, Wdr1, Wdtc1, Wls,
Xpo7, Ywhab, Ywhag, Ywhaz

Study: GSE1948
